CPC006 HCC515 24H-BRD-A41451487-160.0
Homo sapiens, Enrichr library LINCS L1000 Chem Pert

Set type: genes differentially expressed after treatment with a drug or compound
Resource: https://clue.io/

Up-regulated or higher (10):
IMPDH1, ASRGL1, AGL, GOLGB1, AMDHD2, XBP1, PLP1, NTRK2, WIPF2, EPHA3

Down-regulated or lower (19):
ACTR5, APAF1, APOA1, APRT, BCAR3, CALHM2, CDC16, CYTH1, EGFR, H2AC8, OXCT1, PTPRO, STAT5B, TIMM17B, TOX, ZNF783, ZNHIT2, ZNHIT3, ZNHIT6
